Gene list: KAT6A
Species: Homo sapiens
Database: Harmonizome dataset LINCS L1000 CMAP CRISPR Knockout Consensus Signatures
Description: K(lysine) acetyltransferase 6A. This gene encodes a member of the MOZ, YBFR2, SAS2, TIP60 family of histone acetyltransferases. The protein is composed of a nuclear localization domain, a double C2H2 zinc finger domain that binds to acetylated histone tails, a histone acetyl-transferase domain, a glutamate/aspartate-rich region, and a serine- and methionine-rich transactivation domain. It is part of a complex that acetylates lysine-9 residues in histone 3, and in addition, it acts as a co-activator for several transcription factors. Allelic variants of this gene are associated with autosomal dominant mental retardation-32. Alternative splicing results in multiple transcript variants. [provided by RefSeq, Apr 2015] (NCBI Entrez Gene Database, 7994)
Link: https://ncbi.nlm.nih.gov/gene/7994
Set type: gene perturbation
Association: gene-gene associations by differential expression of gene A following perturbation of gene B
Measurement: gene expression by L1000 assay

Increased expression (250):
MAP7, DNAJA3, CHI3L1, WDR7, KRT7, CXCL10, CD40, CLU, SIK1, FTH1, CXCL9, XIC, BASP1, GALNT7, AKAP8, SMC1A, NR3C1, NUAK1, SLC1A1, SIDT2, GALNT1, SLC39A8, GREM1, SERPINI1, GALNT14,
FOLR1, SPRED2, SNX11, TARP, AUTS2, ARNT2, RAB8A, TPD52, SQSTM1, PLD3, CHST2, GSTP1, EXT1, UBA1, MGRN1, CACNA2D2, DRAM1, GBP1, LTF, TGFB1, COL11A1, ABCC1, MGAM, LIMS1, JUNB,
JMJD6, CXCL11, TCTA, CHST15, AMPD2, RFTN1, SLPI, CDIPT, TDO2, SLC39A14, SLC2A5, EIF5A, HMGCS2, PRKACB, SCG5, SIRPA, PRSS21, IRS2, TSC22D1, MMP1, DPYD, NUCB1, PLXND1, CRYM, ANKRD27,
IGLL1, C1QB, AQP3, TAP1, NNMT, PLEKHM1, GUCY1A1, ACSL1, LOXL2, ELMO1, LIMK2, MET, G6PD, ADAR, KRT14, SLC1A3, FNDC3B, MYH9, RAPGEF2, IFIH1, GPR88, TRIB3, PODXL, FRY, CCDC47,
BTN3A3, PTK2, PEA15, CLCA2, USP7, CD163, LAMP3, C1QA, TM9SF3, GSK3B, ST3GAL5, MTCL1, RHOB, TNFSF4, C2, SOD2, MMP9, RETREG2, C5AR1, HMOX1, ABCC4, OSBPL10, CCND3, SEC14L1, ZNF395,
BRD4, COXFA4L2, DMXL2, POLR2I, ABCG1, GOLIM4, P2RY13, APMAP, RNF167, TGFA, CXADR, SFTPD, SCGB2A1, KLF5, CSRP1, TCIRG1, FPR1, TAPBP, GTPBP1, PFKP, TLR7, LYPD3, COL7A1, PRTN3, HILPDA,
ROBO1, SOCS1, PTPRK, GIMAP6, SLC2A6, CNOT4, HDLBP, ABLIM1, TNFRSF1A, ADM, HERC6, RGS16, HS2ST1, AICDA, IDO1, MEST, FAM13A, TUBA4A, LIMCH1, SORL1, SETD2, ATP6V0C, SGK1, CHST1, PRAME,
NOTCH1, HUWE1, SERHL2, FKBP1A, SH3BP4, INSIG2, TRIM37, TBC1D5, ZBED2, IFRD2, POLR2A, MICAL2, AGO3, MARCHF6, ITSN2, TLN1, DOCK9, H1-2, TSPAN13, RNPS1, RRAGD, RBCK1, NRCAM, NUDT9, WARS1,
TIE1, MRPS2, GPX3, ACTN1, EIF4G3, MANBA, HSD11B1, PIEZO1, SHB, LIPG, BEX3, MARK4, ATP7A, PMM2, NAA15, CSRP2, DDX3X, ENC1, SLC25A44, ACKR3, CLIC2, RAB17, MSMO1, KRT17, RUSF1,
SPARCL1, UBN1, HMGCS1, NARS1, KLK5, ACP2, HOPX, AQP1, KCNJ15, ELF4, BRD2, SF3A1, GPRC5B, AMIGO2, PDXDC1, EPYC, DHX40, ATP13A2, MREG, H2BC12, PDZD2, SPINT2, PPP3CA, UBR4, CDK17

Decreased expression (250):
KDM5D, LGALS13, EIF1AY, LSM5, RPS4Y1, CDCA4, LYZ, ADH1B, SERPINF1, NFATC3, RELN, C7, SCD5, SFRP1, PHLDA1, UBE2E3, MGP, S100A10, CXCL8, DDX3Y, TCN1, SPINK1, NR2F2, RRAGA, ANXA5,
BEX1, ANXA2, ELOVL2, OPHN1, ALDH1A3, MATN2, GREB1, SRPX, PRDX2, SPON2, CCL20, ACTA2, POSTN, ANK2, MDK, GABRP, RNASET2, DEFB1, PNMA1, ATP1A2, RBM3, PFDN4, KRT19, JPT1, SYNE3,
ATP10B, COL14A1, FCGBP, SRC, ALB, AFP, CHRDL1, FHL1, HOXA11, COL15A1, HS3ST1, MYBPC1, PLN, EMP1, GCNT3, SERPINA5, CXCL12, CHEK2, F3, OLFM1, TSPAN8, ANXA2P2, G0S2, TSPAN1, FZD6,
MXRA8, FUBP1, PLGRKT, RPS27L, TGFBR3, HTR2B, CCNG1, FABP5, DUOX2, LRRN3, TUBB2A, EML4, DKK1, FIS1, TTN, FXYD1, SSPN, FBLN1, HOXC6, CTSG, OGN, ATP5F1C, DKFZP586I1420, ALDH1A2, IL6ST,
ACTA1, GPX2, RAB23, PEG3, TMT1A, NPY1R, FRS2, NREP, UQCRC2, TFPI, THBS1, ARID4A, AGT, BPIFA1, TBL1XR1, NES, KCNJ16, TPM3, COL21A1, DES, TMEM14B, MUC4, ATP5MC3, HMGN1, RBBP4,
GPA33, PRKCB, PSMA2, PXMP2, GAPDH, FGA, SERPINA3, NHERF1, LAMA2, OAZ1, CARMIL1, CASP1, LPXN, ACAT2, DMAC2L, POLE2, NDN, SMAGP, GAS1, EXOC5, TFF1, RASA4, MUC5B, RGS10, RRS1,
SLC35A3, PPARG, USP9Y, CCN2, SVEP1, S100B, RSL24D1, TNNC2, ARPC1B, LGALS4, AKAP7, ZMYND11, KCTD20, TRAM1, LGALS3, CEACAM7, CCL21, NFIB, LMOD1, HIGD1A, REG1A, LGR4, YWHAZ, CALCA, HOMER1,
ZNF706, PHYH, SDHD, F2R, MFAP4, NDRG2, ADH5, AGR2, CETN2, COXFA4, THBS4, USP13, CLDND1, SPINK4, SERPINB2, TNC, FGB, APOA2, SKIC8, CRYZ, TNNI2, MIA, MYL11, SELENOP, ELF3,
MAP2K6, HPGD, THYN1, APLP2, SLC25A24, DCLRE1C, FMO2, LAMP5, LTB, TFF3, ABCA8, ATP5MG, LCN2, GPC3, ASS1, OLFM4, PSAT1, HSPB6, CDC42EP4, CCL14, CD1C, TAF9B, CLIP1, EIF3M, ACTG2,
OSR2, PCLAF, BAG2, ADK, HSPB7, NCK1, ARPC3, FABP1, NIPSNAP2, EPS8L3, MUC5AC, KRT20, ZBTB20, C11orf58, MRPL19, SPA17, COX7B, RGS1, CFD, PDCD10, DPH5, MYL2, SET, CLIC1, AZIN1
